Captopril_NCI-H2030
Homo sapiens, Harmonizome dataset Tahoe Therapeutics Tahoe 100M Perturbation Atlas

Captopril perturbation in NCI-H2030 cell line (Tahoe Therapeutics)

Set type: drug perturbation
Association: gene-drug perturbation associations by differential expression of gene following drug perturbation
Measurement: gene expression by RNA-seq

Increased expression (100):
- HSP90AA1 (heat shock protein 90 alpha family class A member 1)
- VIM (vimentin)
- TXNRD1 (thioredoxin reductase 1)
- PTMA (prothymosin alpha)
- IGF2 (insulin like growth factor 2)
- PABPC1 (poly(A) binding protein cytoplasmic 1)
- HSP90B1 (heat shock protein 90 beta family member 1)
- TFPI2 (tissue factor pathway inhibitor 2)
- TPM3 (tropomyosin 3)
- TPM4 (tropomyosin 4)
- AKAP12 (A-kinase anchoring protein 12)
- HDAC9 (histone deacetylase 9)
- HSP90AB1 (heat shock protein 90 alpha family class B member 1)
- DGKD (diacylglycerol kinase delta)
- YME1L1 (YME1 like 1 ATPase)
- RPS4Y1 (ribosomal protein S4 Y-linked 1)
- WDR43 (WD repeat domain 43)
- ERBIN (erbb2 interacting protein)
- PAWR (pro-apoptotic WT1 regulator)
- ERO1A (endoplasmic reticulum oxidoreductase 1 alpha)
- YWHAE (tyrosine 3-monooxygenase/tryptophan 5-monooxygenase activation protein epsilon)
- SLC2A3 (solute carrier family 2 member 3)
- S100A6 (S100 calcium binding protein A6)
- YWHAZ (tyrosine 3-monooxygenase/tryptophan 5-monooxygenase activation protein zeta)
- HSPA5 (heat shock protein family A (Hsp70) member 5)
- CAVIN1 (caveolae associated protein 1)
- CRIM1 (cysteine rich transmembrane BMP regulator 1)
- CHN1 (chimerin 1)
- MTMR3 (myotubularin related protein 3)
- ERRFI1 (ERBB receptor feedback inhibitor 1)
- PLS3 (plastin 3)
- PDIA6 (protein disulfide isomerase family A member 6)
- ACTR2 (actin related protein 2)
- XRCC5 (X-ray repair cross complementing 5)
- BZW1 (basic leucine zipper and W2 domains 1)
- FNBP1L (formin binding protein 1 like)
- CALM2 (calmodulin 2)
- RASSF8 (Ras association domain family member 8)
- PA2G4 (proliferation-associated 2G4)
- NAMPT (nicotinamide phosphoribosyltransferase)
- USP3 (ubiquitin specific peptidase 3)
- ANXA5 (annexin A5)
- EIF3H (eukaryotic translation initiation factor 3 subunit H)
- RBM8A (RNA binding motif protein 8A)
- NPM1 (nucleophosmin 1)
- SF3B2 (splicing factor 3b subunit 2)
- IQGAP1 (IQ motif containing GTPase activating protein 1)
- NUCKS1 (nuclear casein kinase and cyclin dependent kinase substrate 1)
- SRGN (serglycin)
- MYOF (myoferlin)
- CCT5 (chaperonin containing TCP1 subunit 5)
- ADGRG6 (adhesion G protein-coupled receptor G6)
- PPP3CA (protein phosphatase 3 catalytic subunit alpha)
- HMGA1 (high mobility group AT-hook 1)
- SFTPA2 (surfactant protein A2)
- RPS7 (ribosomal protein S7)
- SRGAP1 (SLIT-ROBO Rho GTPase activating protein 1)
- TAF1D (TATA-box binding protein associated factor, RNA polymerase I subunit D)
- SYNCRIP (synaptotagmin binding cytoplasmic RNA interacting protein)
- LAPTM4A (lysosomal protein transmembrane 4 alpha)
- SETD5 (SET domain containing 5)
- CXCL8 (C-X-C motif chemokine ligand 8)
- TMEM123 (transmembrane protein 123)
- ZNF292 (zinc finger protein 292)
- SERPINE2 (serpin family E member 2)
- NQO1 (NAD(P)H quinone dehydrogenase 1)
- AP2B1 (adaptor related protein complex 2 subunit beta 1)
- MKLN1 (muskelin 1)
- RPL5 (ribosomal protein L5)
- DDAH1 (dimethylarginine dimethylaminohydrolase 1)
- RBM25 (RNA binding motif protein 25)
- RTN4 (reticulon 4)
- PRKDC (protein kinase, DNA-activated, catalytic subunit)
- CSNK1A1 (casein kinase 1 alpha 1)
- KPNB1 (karyopherin subunit beta 1)
- ARHGAP29 (Rho GTPase activating protein 29)
- HSPA8 (heat shock protein family A (Hsp70) member 8)
- NCEH1 (neutral cholesterol ester hydrolase 1)
- PFDN2 (prefoldin subunit 2)
- KHDC4 (KH domain containing 4, pre-mRNA splicing factor)
- GTPBP4 (GTP binding protein 4)
- NR4A2 (nuclear receptor subfamily 4 group A member 2)
- CYP1B1 (cytochrome P450 family 1 subfamily B member 1)
- HDGF (heparin binding growth factor)
- TM4SF1 (transmembrane 4 L six family member 1)
- SLMAP (sarcolemma associated protein)
- BNIP3L (BCL2 interacting protein 3 like)
- ANXA2 (annexin A2)
- SMG7 (SMG7 nonsense mediated mRNA decay factor)
- BTBD7 (BTB domain containing 7)
- HIF1A (hypoxia inducible factor 1 subunit alpha)
- CANX (calnexin)
- ITGAV (integrin subunit alpha V)
- AGFG1 (ArfGAP with FG repeats 1)
- ECT2 (epithelial cell transforming 2)
- YWHAB (tyrosine 3-monooxygenase/tryptophan 5-monooxygenase activation protein beta)
- ANKRD28 (ankyrin repeat domain 28)
- IST1 (IST1 factor associated with ESCRT-III)
- ANXA1 (annexin A1)
- HSPD1 (heat shock protein family D (Hsp60) member 1)

Decreased expression (100):
MT2A, GAPDH, TMSB10, FTH1, PITPNC1, FTL, PDE4D, IGFBP3, SMOC1, RPS19, THSD4, GBE1, EIF1, RPLP1, SHANK2, BRD2, ARHGAP26, DOCK4, ZSWIM6, AGAP1, FNDC3B, HIVEP2, RPS20, KYNU, EGR1,
MAML3, SOD2, FGB, LOC112694756, SIPA1L1, RPL36, RPL19, EGFR, VPS13B, POLR2A, NNMT, HLA-B, IMMP2L, EEF2, LANCL1, ATXN1, TUBB4B, RPS16, AHNAK, CENPF, ZNF638, ATP5F1B, UBA52, ATP5F1E, GLIS3,
CD44, LAMA5, WWOX, HLA-A, GOLGB1, PTPRM, CMIP, MIPOL1, RPL35A, TTC28, DSCAM, INTS6, TNFAIP8, SAMD4A, PPP6R3, ARID1B, MGAT5, AGO2, RPS5, TRIP11, NDRG1, NHS, EPAS1, SFPQ, TNS3,
RPS12, GPHN, RPS29, RPL28, GALNT2, CDK13, SLC35F3, EXOC6B, GLS2, MAP4K3, CREBBP, MCL1, FOXO3, LARP4B, LGALS3BP, PARD3B, TPM1, CDK2AP2, NBEAL1, SRBD1, ATF4, RB1CC1, ATG7, NPAS2, KANSL1L
